Organism: Homo sapiens
Source: Harmonizome dataset Tahoe Therapeutics Tahoe 100M Perturbation Atlas
Set type: drug perturbation
Association: gene-drug perturbation associations by differential expression of gene following drug perturbation
Measurement: gene expression by RNA-seq

Increased expression (100):
CDH13, ABCA1, TRIO, PLAT, SPARC, POTEF, ADAMTS6, AHNAK, DST, SLC39A11, IGFBP3, VIM, KCNQ5, FBN1, MYOF, ZEB1, MACF1, ASPH, AKT3, COL5A1, FN1, HSP90B1, IFIT2, PBX3, KCNMA1,
ZFP36L1, CALR, AKAP12, HNRNPA2B1, IGF2BP2, ABI3BP, INSIG2, ADAM9, HUWE1, PLOD2, SLC8A1, HIVEP2, PKM, CCND1, TPM4, DIRAS3, MTR, SPDL1, MMP12, SMG1, COPA, EGFR, AUTS2, DTNA, NEK7,
MSI2, HNRNPU, IGFN1, PGK1, ERBIN, CANX, MED13L, CD109, DSPP, FNDC3B, IFIT3, SDK1, FLT1, AGAP1, SPIRE1, INTS6, CACNA2D3, LRRC17, ENO1, FXR1, ADAM17, NAV2, C1orf21, MCL1, HERC4,
SEMA5A, LCOR, DLG1, CUX1, PDIA6, CENPF, KRT81, SORBS2, HNRNPH1, CAMK1D, KMT2E, DGKG, GBE1, MAP4K4, TPM1, TTC3, PICALM, CRIM1, DYRK1A, CSTB, SPTBN1, NOTCH2, FGFR1, SNX9, VMP1

Decreased expression (100):
TMSB10, MT2A, COL1A2, CD44, DCBLD2, THBS2, MARCKS, GAPDH, LOX, NAP1L1, LOC112694756, GLIS3, HLA-B, MDM2, B2M, FTH1, SLC25A37, COL3A1, MT1X, PLAUR, HLA-C, GNAS, NDRG1, TMSB4X, MX2,
BSG, RPS6, RUNX1, KLF6, STC1, SCD, IFITM1, S100A4, GNAI2, PARD3, POLR2A, MB21D2, DPYSL3, TUBB, ARL4C, RPS19, ZBTB20, MAP1B, DDX5, RPS3, COL6A2, EIF1, NFKBIZ, ADAR, OSMR,
SOX9, SVIL, RPL23, LGALS1, CBX3, RPL34, NPR2, WWTR1, CCL5, MAFG, CTSB, RPL26, EIF2AK2, RPLP1, ZFR, HLA-A, SEC62, NBEA, IFI16, SMIM44, HSPA5, RBM25, PLXND1, TAGLN2, PLAAT3,
NKTR, ID1, TMOD1, LOXL2, FUS, TRIM56, IFITM3, FLNA, PSD3, ATP5F1E, INSR, RPL35A, RPL18, APP, IQSEC1, HLA-E, MRC2, ELL2, TRIM22, COL5A2, TRAM2, MYADM, SLC6A6, GSN, RPL12

Gene set: Menadione_A-172
Menadione perturbation in A-172 cell line (Tahoe Therapeutics)
